# Sonidegib_HepG2/C3A

Organism: Homo sapiens
Source: Harmonizome dataset Tahoe Therapeutics Tahoe 100M Perturbation Atlas
Set type: drug perturbation
Association: gene-drug perturbation associations by differential expression of gene following drug perturbation
Measurement: gene expression by RNA-seq

Sonidegib perturbation in HepG2/C3A cell line (Tahoe Therapeutics)

Increased expression (100):
- HSP90AB1 (heat shock protein 90 alpha family class B member 1)
- ERRFI1 (ERBB receptor feedback inhibitor 1)
- IGFBP1 (insulin like growth factor binding protein 1)
- PLCB1 (phospholipase C beta 1)
- APOB (apolipoprotein B)
- SPTBN1 (spectrin beta, non-erythrocytic 1)
- EEF2 (eukaryotic translation elongation factor 2)
- GBE1 (1,4-alpha-glucan branching enzyme 1)
- SAMD4A (sterile alpha motif domain containing 4A)
- HIVEP2 (HIVEP zinc finger 2)
- TIMP1 (TIMP metallopeptidase inhibitor 1)
- AHSG (alpha 2-HS glycoprotein)
- RPS12 (ribosomal protein S12)
- LOC112694756 (uncharaterized LOC112694756)
- HSP90AA1 (heat shock protein 90 alpha family class A member 1)
- PLOD2 (procollagen-lysine,2-oxoglutarate 5-dioxygenase 2)
- FNDC3B (fibronectin type III domain containing 3B)
- MYH9 (myosin heavy chain 9)
- HSPD1 (heat shock protein family D (Hsp60) member 1)
- ROBO1 (roundabout guidance receptor 1)
- NACA (nascent polypeptide associated complex subunit alpha)
- LRMDA (leucine rich melanocyte differentiation associated)
- RPL3 (ribosomal protein L3)
- AFDN (afadin, adherens junction formation factor)
- SVIL (supervillin)
- RALGAPA2 (Ral GTPase activating protein catalytic subunit alpha 2)
- TF (transferrin)
- DSPP (dentin sialophosphoprotein)
- C3 (complement C3)
- HSP90B1 (heat shock protein 90 beta family member 1)
- ITGA2 (integrin subunit alpha 2)
- MAP4K4 (mitogen-activated protein kinase kinase kinase kinase 4)
- FAT1 (FAT atypical cadherin 1)
- RPL11 (ribosomal protein L11)
- TNS1 (tensin 1)
- EEF1A1 (eukaryotic translation elongation factor 1 alpha 1)
- CRIM1 (cysteine rich transmembrane BMP regulator 1)
- CPE (carboxypeptidase E)
- RPL37A (ribosomal protein L37a)
- TNFAIP3 (TNF alpha induced protein 3)
- DHRS2 (dehydrogenase/reductase 2)
- MACF1 (microtubule actin crosslinking factor 1)
- ITGB1 (integrin subunit beta 1)
- MDM2 (MDM2 proto-oncogene)
- ANKRD1 (ankyrin repeat domain 1)
- DSCAM (DS cell adhesion molecule)
- FAM107B (family with sequence similarity 107 member B)
- CCNY (cyclin Y)
- HSPA1A (heat shock protein family A (Hsp70) member 1A)
- PABPC1 (poly(A) binding protein cytoplasmic 1)
- VEGFA (vascular endothelial growth factor A)
- PDLIM5 (PDZ and LIM domain 5)
- CAMTA1 (calmodulin binding transcription activator 1)
- RPS3 (ribosomal protein S3)
- EIF3A (eukaryotic translation initiation factor 3 subunit A)
- RPS17 (ribosomal protein S17)
- KIF1B (kinesin family member 1B)
- SIK3 (SIK family kinase 3)
- CFB (complement factor B)
- RPL7 (ribosomal protein L7)
- PTPRM (protein tyrosine phosphatase receptor type M)
- RACK1 (receptor for activated C kinase 1)
- NEDD4L (NEDD4 like E3 ubiquitin protein ligase)
- ASXL1 (ASXL transcriptional regulator 1)
- UBR4 (ubiquitin protein ligase E3 component n-recognin 4)
- B2M (beta-2-microglobulin)
- HNRNPH1 (heterogeneous nuclear ribonucleoprotein H1)
- FBF1 (Fas binding factor 1)
- DSTN (destrin, actin depolymerizing factor)
- HNRNPA2B1 (heterogeneous nuclear ribonucleoprotein A2/B1)
- EEF1G (eukaryotic translation elongation factor 1 gamma)
- DNAJB1 (DnaJ heat shock protein family (Hsp40) member B1)
- SDC4 (syndecan 4)
- JAK1 (Janus kinase 1)
- GAPDH (glyceraldehyde-3-phosphate dehydrogenase)
- DDIT4 (DNA damage inducible transcript 4)
- SERTAD2 (SERTA domain containing 2)
- MKLN1 (muskelin 1)
- NPM1 (nucleophosmin 1)
- SLC11A2 (solute carrier family 11 member 2)
- NRIP1 (nuclear receptor interacting protein 1)
- KYNU (kynureninase)
- ITIH2 (inter-alpha-trypsin inhibitor heavy chain 2)
- HSPH1 (heat shock protein family H (Hsp110) member 1)
- DNAJA1 (DnaJ heat shock protein family (Hsp40) member A1)
- GDI2 (GDP dissociation inhibitor 2)
- PPP1R15A (protein phosphatase 1 regulatory subunit 15A)
- EIF4B (eukaryotic translation initiation factor 4B)
- RPL19 (ribosomal protein L19)
- INTS6 (integrator complex subunit 6)
- SDC2 (syndecan 2)
- APOA1 (apolipoprotein A1)
- ACTR3 (actin related protein 3)
- HSPA1B (heat shock protein family A (Hsp70) member 1B)
- EPS8 (EGFR pathway substrate 8, signaling adaptor)
- FLNB (filamin B)
- APLP2 (amyloid beta precursor like protein 2)
- MAN1A1 (mannosidase alpha class 1A member 1)
- FHIP1A (FHF complex subunit HOOK interacting protein 1A)
- PCGF5 (polycomb group ring finger 5)

Decreased expression (100):
AKAP12, SERPINE1, EHBP1, FRMD5, ZMYND8, APOA2, MAML2, HMGA1, TPT1, GPC6, NPAS2, H1-0, STAT1, HSPA5, DCBLD2, VPS54, RIGI, BMPR2, KIAA1217, DST, FERMT1, TM4SF1, PITPNC1, TAX1BP1, ACSL4,
VIM, TFPI, TMSB10, ITFG1, RUNX1, ELL2, VCL, RPLP1, EGR1, GMDS, CP, PTTG1IP, SCN9A, PARP14, ROCK2, STK39, PARP4, ABTB3, EEPD1, CCL20, GCC2, RAPGEF5, RPL35A, PTCHD4, PERP,
CDK6, TPM4, BPTF, ASPH, HMGA2, NHSL1, ZBTB20, YWHAZ, RNF213, CD55, SLC38A1, MX2, LAMA4, FN1, NUCKS1, NF1, CHD6, OSBPL10, NPEPPS, GK, SRGAP1, GDF15, SLC25A36, UBE2D2, AKAP9,
TMEM123, TMCC1, RHOB, ARID4B, FAM135A, IRF2BP2, IL13RA1, FNDC3A, RAI14, UTRN, MAP1B, ETV6, CAMK2N1, GPAM, METTL9, ESYT2, ANXA7, SOX4, TANC2, DNAH5, GLIS3, RAD51B, ATXN1, ANXA2, DNAH17
